Organism: Homo sapiens
Source: CM4AI KOLF21J CRISPRi Gene Perturbation Atlas, Harmonizome

Up-regulated genes (284):
CXorf58 FNTB EPB41L3 DDTL DERPC CXCR2 GBP6 SYT15 PIWIL3 GREB1 CTF1 TEKTL1 TEX29 PIWIL4 TMTC2 OLIG3 SOX10 TUBA3D MINAR2 OR13G1 LIAS ALDH3A1 CACNG3 ZNF835 SYNDIG1
SLCO1C1 FAM9C MYH7B OLIG2 IFI16 TMEM132E CYP2J2 LXN GLT1D1 TEKT2 MYF6 SLC30A2 VSTM1 DNAH2 PLCH2 GRIN1 NUDT18 C1orf141 GOLGA6C PLGLB1 RASA4 PTGDR2 CFAP65 CH25H FRMPD1
HBA2 C10orf90 ITGA11 EXTL1 ZNF705B ZNF589 AREL1 RTN4RL1 SPEGNB PARP9 URAD SLC30A9 CCDC175 GP1BB AKR1D1 SARS1 FGFR3 CNTFR PTK2B KCNE2 ERICH3 RNASEH2C CFAP276 ACVRL1 F11
CYP3A43 CCL17 ZBTB11 C22orf31 C13orf46 CXCL2 OXT NUDT15 KCNA5 LPA NDUFB9 OR1A1 GATC SMIM35 DHX57 VAT1 LRRC74B ALAS1 NUGGC RFPL3 PIGZ ATOH1 RIBC1 GPR179 BIRC3
NXPE1 GLT6D1 MRPS33 SCML4 FGF9 C9orf72 MEPE VIT GTF3A DPCD CD200R1L FLI1 LORICRIN DEDD2 RAMACL RHCE FOXA2 SAMD5 MAGEA12 IL11 PPP1R3A AMPD1 GGACT BARX2 TAF6
CRB3 GFI1B SLC2A7 OR56A3 PTGIS DOHH GPR26 BNIP5 AMIGO3 SNX18 PRPH IGFL3 TF MSX1 CITED1 HPR SPATA3 SCIMP IFT20 B3GALT2 JCHAIN GPR62 GSTT4 WFDC6 WNT3A
FAM153A SPAG8 PXT1 HJV ATP5PO SNRNP70 DNAJC22 SEC14L5 NUDT5 CD160 ICAM5 PTGER1 TGM3 PAGE4 SLC2A2 FAM186B XG CIDEB KLHL1 CDKN2A DGCR6 GOLGA6L7 LRRC70 DSCC1 UBE2U
SPATA46 NTN3 UBE2L5 IMPG2 ARID5A ASB12 GMFG ALAS2 FOXD2 C8orf48 BLOC1S3 LAIR1 WDR24 C11orf42 LDLRAD4 AMDHD1 CFAP184 KCNG3 GP2 DYNAP RNF228 TRMT10A FOXB2 LGALS7B ITGA8
SUSD4 MAP3K19 ORC1 DRD5 DNAAF5 CTSF DACH1 INSRR HIVEP3 CHRM4 TAGAP A3GALT2 MIA FGR EDAR NLRP7 SCFD2 TRPV6 PRDM1 OR14A16 MRPL52 PF4V1 NCS1 ADORA3 SH3GLB1
C9 GZMM NGFR CSNK2A2IP PTPRQ DSG3 KCNG2 IER5L CD79A SEL1L SP6 TP53TG5 ADGB SPMAP2 TMEM238L TIMD4 SMIM22 IFNL4 MAB21L3 LYNX1 GREM1 SCN2A SHOX KLK11 TM4SF20
SEC14L3 TGM6 TTC36 SACM1L TGM1 GPRC5D TUBB1 WDPCP HADHA N4BP2 SRL CYP4Z1 CHTF8 DYNLRB2 SRMS MIIP CLEC6A FCMR ITK DMTN SH3GL2 SPINK4 EGFLAM MGP PCDHA7
ANKRD53 KISS1R HTR1B DNAJB13 SYT4 SMAD1 MR1 EGR2 KRTAP5-2

Silenced gene: ZNF567
